Organism: Homo sapiens
Source: Enrichr library RNAseq Automatic GEO Signatures Human
Set type: genes differentially expressed between conditions of a GEO RNA-seq study

Up-regulated or higher (250):
ABCA8, ABCC9, ACAN, ACAT1, ACTA2, ACTG2, ADAM12, ADAMTS2, ADAMTSL5, ADGRA2, ADGRE5, ADPRM, AMPH, ANGPTL2, ANKRD13B, ANO1, ANOS1, AOC3, AP3S1, APBB1, ARHGAP1, ARHGAP20, ARHGAP26, ARHGEF4, ASNS,
ASPN, AVEN, B4GALT2, BACE1, BAG2, BDNF, BMP6, BNC2, BOP1, C3orf70, CA5B, CACNA1C, CACNA1D, CACNA1H, CAMK2N1, CAMKK1, CAND2, CAVIN1, CCDC80, CCDC85B, CCNY, CD200, CD99, CDH2, CDKN1B,
CERKL, CLTCL1, CNIH1, CNN1, COL15A1, COL6A2, COMMD2, CPQ, CSPG4, CSRP1, CYP1B1, DACT1, DACT3, DBP, DCLK1, DDX10, DES, DORIP1, DUSP2, DYSF, EBF1, EDIL3, EDNRA, ELN, EMD,
EMX2, ENDOD1, ESD, EVL, FAM131B, FAM13C, FAM149A, FBXL22, FBXO17, FEZ2, FHL1, FIBIN, FLNC, FNBP1, FOXL1, FOXS1, FST, FSTL1, FXYD1, FZD7, GALNT16, GALNT2, GATA6, GLIPR2, GLUD1,
GNAO1, GUCY1A2, GYG1, HCN2, HEPH, HOXC8, HSPB6, HSPB7, HSPG2, HTR2A, IL17D, IL17RD, INKA1, INPP5A, IRAG1, IRF8, ITGA11, ITGA7, ITGA9, ITGB1BP1, ITGB1P1, ITGB5, JPH2, KCNG1, KCNMA1,
KLF2, KLF4, KLHL30, LAMA2, LBH, LDB3, LGR4, LIMS2, LINGO1, LMOD1, LONRF2, LRRC7, LTBP1, MCAM, MCRIP1, MEDAG, MEIS3, MYH11, MYH3, MYL9, NAV1, NDUFS4, NIPSNAP3A, NOTCH3, NPTN,
NR3C1, NREP, OLFML2B, PARVA, PBX3, PCDH10, PDE10A, PDE3A, PDE7B, PDLIM3, PEAR1, PER3, PGAP4, PGM5, PHF2, PHGDH, PKDCC, PLXDC1, PODN, POMGNT2, POSTN, PPIC, PPP1R14A, PPP1R3C, PPP3CB,
PRKAB2, PRKACB, PRKAG2, PRKAR1B, PRSS12, PRSS23, PRSS35, PRUNE2, PTGFR, PXDC1, RAB11FIP2, RADX, RASSF2, RFLNB, RIMS3, RNH1, RP11-641D5.1, RPP25, RWDD3, SAMD11, SARS1, SASH1, SCUBE3, SDC2, SDC3,
SELENOW, SEMA3D, SEPTIN5, SERPINB6, SETBP1, SGCD, SH2D3C, SLC1A4, SLC23A2, SLC26A7, SLC35A1, SLC36A1, SLC38A11, SLC8A1, SLIT2, SLIT3, SMIM11, SMTN, SNTA1, SNX18, SOBP, SORBS1, SPEG, SPOCK1, SRRM3,
SSPN, STAC, TCEAL1, TCEAL4, TEX2, TGFBR1, THBS1, THOC7, TINAGL1, TLCD2, TMEM130, TNS1, TPD52L1, TPM2, TSPAN18, TSPOAP1, TSR3, VIM, VSTM5, WFDC1, WI2-1896O14.1, WWTR1, ZBTB47, ZEB2, ZFYVE21

Down-regulated or lower (250):
ABCC3, AC011330.5, ACO1, ACSL5, ADAMTS1, ADGRG6, AFDN, AFF1, AKR1B1, AL109923.1, ALS2CL, AMIGO2, APOL6, ARFGEF3, ARHGEF28, ATAT1, B2M, BAZ1A, BAZ2A, BCL3, BMP4, BST2, BTG2, BTN2A2, C19orf33,
C1GALT1C1, C1QTNF1, C1RL, C4A, CACHD1, CASP4, CCDC9B, CCNG2, CD24, CD74, CDA, CDH5, CDR2L, CFI, CGNL1, CH17-258A22.4, CHMP4C, CIMAP1B, CLDN23, CLDN3, CLGN, CLIC5, CLSTN2, CLSTN3, COXFA4L3,
CPA4, CSMD2, CTSS, CTTNBP2, CXCL10, CXCR4, CXCR5, CYP1A1, CYP39A1, CYP7B1, CYRIB, DCDC2, DEPDC1B, DIO2, DNAJC6, DOCK4, DTX4, DUSP10, EBF3, ECE1, EDEM2, EDN2, EFNA1, ELOVL7, ENPP5,
ENTREP2, EPB41, EPB41L4B, EPHX4, EPSTI1, ERBB3, ETS2, ETV7, F13A1, F3, FAM241B, FERMT1, FGFR1, FHOD3, GDF11, GJB2, GLRX, GPRC5C, GPX3, GREB1L, GRIP1, HAP1, HID1, HLA-B, HLA-F,
ICAM1, IFI27, IFI30, IFI44, IFIH1, IGSF3, IL12RB1, IL13RA1, IL1A, IL1R1, IL32, IL34, IMPA2, INPP5D, IPMK, ISM1, JUP, KIF5A, L3MBTL4, LCP1, LEPR, LEPROT, LLGL2, LPAR6, LPCAT3,
LPIN3, LRATD1, LRMDA, LY75, LYST, MAML3, MAP3K11, MAP3K5, MAP3K9, MAP7, MATCAP2, MBOAT1, MCOLN3, MGLL, MISP, MME, MMP12, MMP24, MMP3, MMP7, MOV10, MTFP1, MTMR9LP, NAMPT, NEDD4L,
NEU1, NFIL3, NFKB2, NFKBIA, NFKBIE, NTN1, NYAP1, OSBP2, PARD6B, PARP14, PCSK6, PDE4B, PDGFRA, PDK4, PDPN, PIM3, PKIA, PKIG, PKP2, PLCG2, PMAIP1, PNKD, PON2, PPIF, PPP1R9A,
PRDM1, PRKAA2, PRKAR2B, PROCR, PROS1, PRR36, PRXL2A, PSMB8, PSME2, PTER, PTPN3, PTPN6, PTPRB, QPCT, RAB13, RANGAP1, RASSF4, RAVER2, RBKS, RBP1, REC8, RELB, RHEX, RIPK3, RIPOR3,
RNF144A, ROBO1, RP11-255H23.2, RP11-458D21.5, S1PR3, SAA1, SACK1F, SBNO2, SEC23B, SERPINB2, SHC1, SHC3, SLC12A7, SLC35F3, SLC39A1, SLC44A3, SLC44A4, SLC9A4, SNX8, SOD2, SOX6, SRGN, STAR, SUSD6, TAB3,
TAP1, TAPBP, TFCP2L1, TJP2, TMEM132A, TMEM139, TMOD1, TMOD3, TNFAIP2, TNFRSF10B, TNFRSF10C, TNFRSF21, TPD52, TRAF3, TRIM25, TRIM36, TSPAN13, TTC39A, USP49, WNT7B, WNT9A, WTAP, ZC3H12A, ZDHHC23, ZNF608

Gene set: Decidualization Secretome Perivascular Niche GSE57182 1
Study: GSE57182
